Screen: Regulators of selective antibody-dependent cellular phagocytosis of APMAP-KO cells in J774, Exposure to APMAP-KO cancer cells vs. Control-KO cancer cells
Species: Mus musculus
Database: BioGRID ORCS
Description: KO of hit genes with a negative castle effect results in decreased phagocytosis of APMAP-KO, but not control-KO cancer cells|KO of hit genes with a positive castle effect results in increased phagocytosis of APMAP-KO, but not control-KO cancer cells
Cells: J774 (macrophage)
Setup: Other, 72 Hours, Exposure to APMAP-KO cancer cells vs. Control-KO cancer cells
Phenotype: phagocytosis
Library: Bassik Mouse CRISPR Knockout Library (CRISPRn, knockout, Cas9)
Format: Pool, phenotype screen
Genes scored: 22894
Analysis: CasTLE
Study: Kamber RA (2021), PMID 34497417

Hits (24):
- Gnb2 (guanine nucleotide binding protein (G protein), beta 2): CasTLE Score 55.3
- Gpr84 (G protein-coupled receptor 84): CasTLE Score 41.3
- Ugp2 (UDP-glucose pyrophosphorylase 2): CasTLE Score 27.9
- Jak2 (Janus kinase 2): CasTLE Score 27.5
- Prkcd (protein kinase C, delta): CasTLE Score 27.3
- Abcd1 (ATP-binding cassette, sub-family D member 1): CasTLE Score 25.7
- Thoc1 (THO complex 1): CasTLE Score 24.2
- Ccl1 (C-C motif chemokine ligand 1): CasTLE Score 22.9
- Adgrg4 (adhesion G protein-coupled receptor G4): CasTLE Score 22.1
- Acsl1 (acyl-CoA synthetase long-chain family member 1): CasTLE Score 21.3
- Dnase2b (deoxyribonuclease II beta): CasTLE Score 21.2
- Pfn1 (profilin 1): CasTLE Score 20.8
- Folr1 (folate receptor alpha): CasTLE Score 20.4
- Slc25a15 (solute carrier family 25 (mitochondrial carrier ornithine transporter), member 15): CasTLE Score 20.3
- Pfdn6 (prefoldin subunit 6): CasTLE Score 20.2
- Plekhf2 (pleckstrin homology and FYVE domain containing 2): CasTLE Score 19.8
- Hnrnph2 (heterogeneous nuclear ribonucleoprotein H2): CasTLE Score 19.5
- Strada (STE20-related kinase adaptor alpha): CasTLE Score 19
- Csf2 (colony stimulating factor 2 (granulocyte-macrophage)): CasTLE Score 18.8
- Vmn2r44 (vomeronasal 2, receptor 44): CasTLE Score 18.6
- Rbm25 (RNA binding motif protein 25): CasTLE Score 18.4
- H2bc9 (H2B clustered histone 9): CasTLE Score 17.8
- Gins4 (GINS complex subunit 4): CasTLE Score 17.8
- Brca1 (breast cancer 1, early onset): CasTLE Score 17.6
